Organism: Homo sapiens
Source: Harmonizome dataset LINCS L1000 CMAP Signatures of Differentially Expressed Genes for Small Molecules
Set type: small molecule perturbation
Association: gene-small molecule associations by differential expression of gene following small molecule perturbation
Measurement: gene expression by L1000 assay

Increased expression (78):
1060P11.3 ADGRF5 AMIGO2 ARNT2 BBOX1 CD24 CD40 CD93 CDC50B CIAO3 CLEC2B CLIC2 COXFA4L2 CPB1 CPE CRABP2 CTNND1 CYP17A1 CYP4B1 DEPP1 DKK3 EDN1 EGLN3 EPAS1 ETS2
F11R FGL2 FILIP1L FLT1 FUT1 GSTA1 H2BC8 HLA-DQA1 HLA-DQB1 HOPX HPGD IDO1 IFNAR1 IGFBP5 INA KCNK3 LDOC1 LMO3 LPAR6 MKNK1 NOL3 NVL PAPSS2 PDE2A PEG10
PIK3CA PLA2G4A PLVAP PPP1R3C PSMF1 PTHLH RAPGEF5 RGCC RNASE1 RTN1 S100A8 SERPINB5 SHB SLC5A3 SLCO3A1 SPON1 SSPN SULF1 SWAP70 TBXA2R TCF4 TES TESK1 TGFBI TNFRSF21
VEGFA VSNL1 ZNF395

Decreased expression (39):
GOLM1, MAGED1, CYBA, CXCL8, PRDX2, TUBB6, PTX3, IQGAP2, STXBP2, PRKCB, LTF, ACSL1, AKAP12, BASP1, FSTL1, RPL36, SRSF6, NDUFA3, LRRC59, ANP32E, FKBP11, CPD, BAG2, MXRA7, GLB1,
UBE2E1, RCN1, HOMER1, PRPF4, RBP1, RAD23B, PTCH1, PLIN3, CHI3L2, PDGFC, EDF1, PDLIM5, ABAT, JMJD6

Set: BRD-K01868942_3-(piperidin-1-yl)propyl-4-amino-5-chloro-2methoxybenzoate . Hydrochloride_THP1_6.0_h_160.0_um
